Gene list: TAK-901_SW 900
Species: Homo sapiens
Database: Harmonizome dataset Tahoe Therapeutics Tahoe 100M Perturbation Atlas
Description: TAK-901 perturbation in SW 900 cell line (Tahoe Therapeutics)
Set type: drug perturbation
Association: gene-drug perturbation associations by differential expression of gene following drug perturbation
Measurement: gene expression by RNA-seq

Increased expression (100):
FTH1, EXT1, FNDC3B, PRRC2C, SMAD3, CRIM1, HIVEP2, NAMPT, DSCAM, VEGFA, ZSWIM6, TRIO, PTK2, AHR, GAPDH, B2M, ANKRD28, RICTOR, MBNL1, DST, GALNT2, RASAL2, HSP90AA1, NPM1, ABL2,
HNRNPH1, NR3C1, SEPTIN9, LTBP1, TXNIP, MT2A, TXNRD1, ATP2B1, ASPH, PLOD2, SRRM2, PABPC1, DOCK5, RNF145, CTNNB1, TPR, MAP4K4, SMYD3, ASAP1, RPS6, RERE, RPL26, NPAS2, DCBLD2, RPS12,
MYH9, ITGA2, SVIL, ATP2B4, FNDC3A, SIK3, RBM25, GBE1, PDE4D, PLEKHA5, RUNX1, MAP3K5, SPTBN1, CDH11, SIPA1L1, ENAH, JMJD1C, FAT1, CD44, EREG, TPM3, TBC1D8, APLP2, AKAP12, ERBIN,
PPFIBP1, PITPNC1, CTBP2, GLIS3, HSP90AB1, EEF2, KMT2C, PNN, MYOF, ZNF292, YBX3, RPS3, ATXN1, HIF1A, LUC7L3, MAP1B, AKAP13, EPS8, ARHGEF12, MKLN1, ZNF638, TGFB2, FOXP1, CD55, POLR2A

Decreased expression (100):
- FN1 (fibronectin 1)
- CYP1B1 (cytochrome P450 family 1 subfamily B member 1)
- HSPA5 (heat shock protein family A (Hsp70) member 5)
- PTMA (prothymosin alpha)
- PTGS2 (prostaglandin-endoperoxide synthase 2)
- NRG1 (neuregulin 1)
- TNFAIP3 (TNF alpha induced protein 3)
- HSP90B1 (heat shock protein 90 beta family member 1)
- S100A6 (S100 calcium binding protein A6)
- ITGA1 (integrin subunit alpha 1)
- TMSB10 (thymosin beta 10)
- HMGA2 (high mobility group AT-hook 2)
- SLC5A3 (solute carrier family 5 member 3)
- IFI27 (interferon alpha inducible protein 27)
- TMSB4X (thymosin beta 4 X-linked)
- SCD (stearoyl-CoA desaturase)
- SQSTM1 (sequestosome 1)
- MRPS6 (mitochondrial ribosomal protein S6)
- ZFP36L1 (ZFP36 like 1 zinc finger CCCH-type)
- P4HB (prolyl 4-hydroxylase subunit beta)
- SOX4 (SRY-box transcription factor 4)
- CANX (calnexin)
- SERPINE2 (serpin family E member 2)
- RAI14 (retinoic acid induced 14)
- EGR1 (early growth response 1)
- SFRP1 (secreted frizzled related protein 1)
- IRF2BP2 (interferon regulatory factor 2 binding protein 2)
- CADM1 (cell adhesion molecule 1)
- LOX (lysyl oxidase)
- IER3 (immediate early response 3)
- IGFBP5 (insulin like growth factor binding protein 5)
- P4HA2 (prolyl 4-hydroxylase subunit alpha 2)
- KLF10 (KLF transcription factor 10)
- FTL (ferritin light chain)
- SYT1 (synaptotagmin 1)
- TMEM263 (transmembrane protein 263)
- TMEM165 (transmembrane protein 165)
- IGFBP3 (insulin like growth factor binding protein 3)
- CTSD (cathepsin D)
- HLA-A (major histocompatibility complex, class I, A)
- H1-0 (H1.0 linker histone)
- PLIN2 (perilipin 2)
- ENO2 (enolase 2)
- TFPI2 (tissue factor pathway inhibitor 2)
- HLA-B (major histocompatibility complex, class I, B)
- ACTG1 (actin gamma 1)
- TENM4 (teneurin transmembrane protein 4)
- IFI16 (interferon gamma inducible protein 16)
- FAM114A1 (family with sequence similarity 114 member A1)
- TGFA (transforming growth factor alpha)
- GNAS (GNAS complex locus)
- MKI67 (marker of proliferation Ki-67)
- ARL4C (ARF like GTPase 4C)
- ARL6IP1 (ARL6 interacting reticulophagy regulator 1)
- DNAH5 (dynein axonemal heavy chain 5)
- PHLDA1 (pleckstrin homology like domain family A member 1)
- ZMYND8 (zinc finger MYND-type containing 8)
- HLA-E (major histocompatibility complex, class I, E)
- SSR2 (signal sequence receptor subunit 2)
- HDLBP (high density lipoprotein binding protein)
- CENPF (centromere protein F)
- TUBA1B (tubulin alpha 1b)
- HMGA1 (high mobility group AT-hook 1)
- ETV1 (ETS variant transcription factor 1)
- LGALS1 (galectin 1)
- PDIA4 (protein disulfide isomerase family A member 4)
- SEC31A (SEC31 homolog A, COPII component)
- RPS24 (ribosomal protein S24)
- RPS21 (ribosomal protein S21)
- HMGB1 (high mobility group box 1)
- CRK (CRK proto-oncogene, adaptor protein)
- PNRC1 (proline rich nuclear receptor coactivator 1)
- OASL (2'-5'-oligoadenylate synthetase like)
- LOC102724023 (glutamine amidotransferase class 1 domain containing 3B)
- INSIG1 (insulin induced gene 1)
- CP (ceruloplasmin)
- MMP13 (matrix metallopeptidase 13)
- LY6E (lymphocyte antigen 6 family member E)
- F3 (coagulation factor III, tissue factor)
- AGR2 (anterior gradient 2, protein disulphide isomerase family member)
- MUSK (muscle associated receptor tyrosine kinase)
- LMAN1 (lectin, mannose binding 1)
- HMGB3 (high mobility group box 3)
- FAM20C (FAM20C golgi associated secretory pathway kinase)
- DUSP6 (dual specificity phosphatase 6)
- GJA1 (gap junction protein alpha 1)
- FOSL1 (FOS like 1, AP-1 transcription factor subunit)
- HILPDA (hypoxia inducible lipid droplet associated)
- TPM4 (tropomyosin 4)
- S100A9 (S100 calcium binding protein A9)
- ZC3HAV1 (zinc finger CCCH-type containing, antiviral 1)
- KRT19 (keratin 19)
- KRT81 (keratin 81)
- ARF1 (ARF GTPase 1)
- IGF2 (insulin like growth factor 2)
- NRN1 (neuritin 1)
- SPDYA (speedy/RINGO cell cycle regulator family member A)
- SEMA5A (semaphorin 5A)
- TOP2A (DNA topoisomerase II alpha)
- TM4SF1 (transmembrane 4 L six family member 1)
